LJP008 HT29 24H-dasatinib-10
Homo sapiens, Enrichr library LINCS L1000 Chem Pert

Set type: genes differentially expressed after treatment with a drug or compound
Resource: https://clue.io/

Up-regulated or higher (123):
ACACB, ACBD3, ACKR3, AFF1, AGR2, ALDH1A1, AOC1, APOL2, ASAH1, ATP6V0E1, BASP1, BAZ2B, BBX, BEX1, BNIP3L, BTG2, BZW2, C14orf132, C1RL, C2CD5, CAPG, CCNG2, CD24, CDKN1C, CDKN2C,
CLINT1, COL9A2, CP, CTSA, CXCL5, CYBA, DAPK1, DBI, DLK1, ELF1, ERBB2, ERBB3, ETNK1, F13A1, FAM13A, FCGBP, FOXO3, FOXO4, FXYD2, GCC2, GLRX, GNAS, GPATCH8, GPNMB, GSN,
H1-0, H2AC6, H2BC5, HLA-E, HLA-G, HMGCS2, IDH1, IGL, INAVA, IRS2, KYNU, LITAF, LY75, LYZ, MAF, MAGED2, MAOA, MINDY1, MXI1, MYO6, NAV2, NIPSNAP1, NUPR1, OAS1, OPTN,
PDCD4, PDLIM5, PDZK1IP1, PERP, PHGDH, PHYH, PIK3IP1, PIK3R1, PNMA2, PROM1, QPCT, RABAC1, RABGAP1L, RETREG1, RNASE4, RNF103, RTN3, SCAND1, SELENOP, SESN1, SLPI, SOX4, SPINK1, SQSTM1, SRSF11,
SYT17, TFAP2B, TFF1, TM7SF2, TMSB15A, TNFSF10, TOX, TOX3, TPP1, TRPM4, TSPAN6, TSPAN8, TSPO, TST, TUBA1A, TXNIP, UCP2, UGT2B28, VAT1, VCAM1, VIM, WDTC1, WIPI1

Down-regulated or lower (93):
- DUSP5 (dual specificity phosphatase 5)
- DKK1 (dickkopf Wnt signaling pathway inhibitor 1)
- NAT10 (N-acetyltransferase 10)
- CYTL1 (cytokine like 1)
- FSCN1 (fascin actin-bundling protein 1)
- CDK1 (cyclin dependent kinase 1)
- CDC25A (cell division cycle 25A)
- LPAR1 (lysophosphatidic acid receptor 1)
- SMYD2 (SET and MYND domain containing 2)
- ODC1 (ornithine decarboxylase 1)
- NUP88 (nucleoporin 88)
- MCM5 (minichromosome maintenance complex component 5)
- QKI (QKI, KH domain containing RNA binding)
- DUSP6 (dual specificity phosphatase 6)
- STK17A (serine/threonine kinase 17a)
- ALDH1A3 (aldehyde dehydrogenase 1 family member A3)
- ABCE1 (ATP binding cassette subfamily E member 1)
- TWF1 (twinfilin actin binding protein 1)
- DDX39A (DExD-box helicase 39A)
- RAD23B (RAD23 nucleotide excision repair protein B)
- POLE2 (DNA polymerase epsilon 2, accessory subunit)
- PLK1 (polo like kinase 1)
- NXT1 (nuclear transport factor 2 like export factor 1)
- PSMG1 (proteasome assembly chaperone 1)
- FABP5 (fatty acid binding protein 5)
- AUTS2 (activator of transcription and developmental regulator AUTS2)
- MCM6 (minichromosome maintenance complex component 6)
- MCM4 (minichromosome maintenance complex component 4)
- GSTO1 (glutathione S-transferase omega 1)
- DUSP2 (dual specificity phosphatase 2)
- FKBP11 (FKBP prolyl isomerase 11)
- HPRT1 (hypoxanthine phosphoribosyltransferase 1)
- BIRC5 (baculoviral IAP repeat containing 5)
- ZNF22 (zinc finger protein 22)
- TCFL5 (transcription factor like 5)
- COL1A2 (collagen type I alpha 2 chain)
- AMD1 (adenosylmethionine decarboxylase 1)
- CD48 (CD48 molecule)
- GINS2 (GINS complex subunit 2)
- NRP1 (neuropilin 1)
- CCNA2 (cyclin A2)
- EFEMP1 (EGF-like fibulin extracellular matrix protein 1)
- PCNA (proliferating cell nuclear antigen)
- RGS4 (regulator of G protein signaling 4)
- LSM5 (LSM5 homolog, U6 small nuclear RNA and mRNA degradation associated)
- HSP90AB1 (heat shock protein 90 alpha family class B member 1)
- IL13RA2 (interleukin 13 receptor subunit alpha 2)
- KCTD12 (potassium channel tetramerization domain containing 12)
- ZIC1 (Zic family zinc finger 1)
- P2RX5 (purinergic receptor P2X 5)
- PNO1 (partner of NOB1 homolog)
- HSPH1 (heat shock protein family H (Hsp110) member 1)
- WT1 (WT1 transcription factor)
- CTNNAL1 (catenin alpha like 1)
- CSE1L (chromosome segregation 1 like)
- CKS1B (CDC28 protein kinase regulatory subunit 1B)
- FOSL1 (FOS like 1, AP-1 transcription factor subunit)
- UGCG (UDP-glucose ceramide glucosyltransferase)
- DLC1 (DLC1 Rho GTPase activating protein)
- FBLN1 (fibulin 1)
- NME1 (NME/NM23 nucleoside diphosphate kinase 1)
- GJA1 (gap junction protein alpha 1)
- ANP32E (acidic nuclear phosphoprotein 32 family member E)
- POSTN (periostin)
- AREG (amphiregulin)
- SNAI2 (snail family transcriptional repressor 2)
- C1QBP (complement C1q binding protein)
- HSPA8 (heat shock protein family A (Hsp70) member 8)
- UPP1 (uridine phosphorylase 1)
- GRWD1 (glutamate rich WD repeat containing 1)
- KLK10 (kallikrein related peptidase 10)
- CUL1 (cullin 1)
- CDC42 (cell division cycle 42)
- RFC3 (replication factor C subunit 3)
- EREG (epiregulin)
- NR1H2 (nuclear receptor subfamily 1 group H member 2)
- CKS2 (CDC28 protein kinase regulatory subunit 2)
- NOC3L (NOC3 like DNA replication regulator)
- SLC35F2 (solute carrier family 35 member F2)
- MCM3 (minichromosome maintenance complex component 3)
- HSPD1 (heat shock protein family D (Hsp60) member 1)
- KPNA2 (karyopherin subunit alpha 2)
- TFRC (transferrin receptor)
- PHLDA1 (pleckstrin homology like domain family A member 1)
- MYC (MYC proto-oncogene, bHLH transcription factor)
- CD320 (CD320 molecule)
- ABCF2 (ATP binding cassette subfamily F member 2)
- RHEB (Ras homolog, mTORC1 binding)
- EIF1AX (eukaryotic translation initiation factor 1A X-linked)
- BTG3 (BTG anti-proliferation factor 3)
- BAG2 (BAG cochaperone 2)
- THY1 (Thy-1 cell surface antigen)
- TSPAN4 (tetraspanin 4)
